Gene list: GSE94849 3 V 2 PINOMETOSTAT HUMAN
Species: Homo sapiens
Database: Enrichr library RummaGEO DrugPerturbations 2025
Study: GSE94849
Set type: genes differentially expressed after treatment with a drug or compound
Resource: https://rummageo.com/

Up-regulated or higher (635):
AASS, AATF, ABCB4, ABCF2, ABCF2-H2BK1, ABI1, ADAM19, ADD3, AKAP12, AKR1A1, ANKRD54, ANXA2R, APBB2, APCDD1, APOBEC3D, APOL3, APOLD1, AQR, ARAP2, ARF5, ARFGEF2, ARHGAP42, ARHGAP9, ARHGEF12, ARHGEF18,
ARHGEF7, ARID4B, ARID5A, ARID5B, ARPP21, ASB8, ASPM, ASXL1, ATAD2, ATP2B1, ATP6V0E2, ATP8A1, AURKB, BANK1, BCAR3, BCAS4, BCAT1, BCL7A, BCR, BIN1, BLNK, BRCA1, BRD7, BRD8, BTBD6,
BTG3, BUB1B, C14orf132, C17orf67, C9orf40, CAAP1, CAMK2D, CAMSAP2, CAPN7, CARD11, CARNMT1, CASK, CCDC141, CCDC69, CCHCR1, CCM2, CCNF, CCNG2, CD19, CD22, CD24, CD38, CD53, CD59, CD72,
CD96, CDC40, CDC7, CDCA7, CDHR3, CDK2, CDK9, CDKN1B, CEMIP2, CENPF, CENPN, CEP135, CEP170, CEP55, CEP78, CEP97, CGNL1, CHAC2, CHAF1A, CHD1L, CHML, CHST15, CKS2, CLCN3, CLEC17A,
CLEC2D, CLEC4A, CLSPN, CMTM7, CNKSR3, COL19A1, COMMD4, CPEB2, CREB3L4, CRIM1, CRMP1, CRY1, CTPS1, CTTN, CYB561A3, CYFIP2, CYS1, DAAM1, DDHD1, DDX47, DDX52, DENND2D, DENND5A, DENND6B, DGKA,
DGKD, DIPK1A, DNA2, DNAJB6, DNAJC10, DNMT1, DOCK10, DOCK11, DOCK8, DPH5, DSCC1, DTX3L, DYNC2I2, DYNLT2B, DZIP3, E2F1, E2F2, E2F8, EBF1, EED, EFNB2, EGLN2, EIF2AK3, EIPR1, ELL3,
EML4, EPB41L2, EPM2AIP1, ERAP2, ERGIC1, ETS1, EXO1, EXOC4, EXOSC1, EXOSC3, EZH2, FAIM, FAM111A, FAM111B, FAM167A, FAM3C, FAM53B, FAM76B, FANCI, FBXO21, FBXO31, FCHO1, FCRLA, FLAD1, FLT1,
FOCAD, FOXM1, FOXO1, FPGS, FRMD4B, FUBP1, G2E3, GAPVD1, GAS1, GBP1, GBP4, GCC1, GCSAM, GDF11, GDNF, GIN1, GIT2, GLDC, GLRX2, GNAZ, GNG7, GPAM, GPRIN1, GPSM2, GPT2,
GRAP, GRK3, GSDME, GSTCD, GTSE1, HAPSTR1, HAUS6, HAUS8, HDAC7, HDAC9, HEATR5B, HIF1A, HIP1R, HJURP, HLA-DMB, HLA-DOA, HLA-DQA1, HLA-DQB2, HMCES, HMGB1, HMGB2, HMX3, HNRNPH1, HNRNPL, HNRNPU,
HYCC1, HYLS1, IARS1, ID3, IFI16, IFIT2, IFITM2, IFNK, IFNLR1, IFT70A, IKZF2, IL21R, IL7R, ING1, INTS6, IRAG2, IRF1, IRF2, IRF4, IRF7, IVNS1ABP, IWS1, JADE3, JAK3, JAML,
KANSL3, KAT2B, KATNAL1, KCNA3, KCNH8, KCNJ2, KCNK12, KCNMB4, KDM4C, KDM7A, KIAA0040, KIF15, KIF18A, KIF18B, KIF20B, KIF22, KIF23, KIFBP, KIFC1, KLF2, KLHL5, KNL1, KRABD5, KRTAP11-1, L3MBTL2,
L3MBTL4, LARGE1, LARP7, LARS1, LCK, LCMT2, LCN10, LDLRAP1, LIG4, LMO7, LPAR5, LPIN1, LRRCC1, LSM8, LUC7L2, MAGOHB, MALT1, MAN2A1, MAP2K6, MAP3K1, MAP3K14, MARS1, MASTL, MDM2, MEAF6,
MEF2A, MEGF11, MELK, MGAT4A, MIF4GD, MILR1, MIS18A, MKNK2, MKRN1, MMP12, MND1, MPHOSPH9, MPZL1, MSH6, MSI2, MSL3, MSL3B, MTMR1, MTMR4, MYBPC2, MYEF2, MYO18A, MZB1, N4BP2, N4BP3,
NAA35, NASP, NCAPD2, NCAPG, NCBP1, NCOA3, NEU3, NFYB, NGLY1, NHEJ1, NIBAN3, NLGN4X, NOC4L, NOG, NOM1, NOP2, NOP56, NPAT, NR1D2, NSD2, NT5E, NUF2, NUP107, NUP133, NUP205,
NUSAP1, OAS2, ORC3, ORMDL3, PAFAH1B1, PAN3, PARP1, PARP14, PARP9, PAWR, PBRM1, PCDH10, PCDH9, PCDHB11, PDE4D, PDE6D, PDLIM1, PDZD2, PENK, PER3, PFKM, PGM2L1, PHF11, PHF14, PHF6,
PHF8, PIGU, PIK3AP1, PIK3CA, PIK3R3, PIP5K1B, PLAA, PLCG2, PLCXD2, PLEKHA2, PLEKHO1, PLK4, PMEPA1, PMP22, PNPT1, POLA1, POLD3, POLR1E, POP5, PPARA, PPCDC, PPM1K, PPME1, PPP1R16B, PPP2R5A,
PPP3CC, PRKCE, PRKD2, PRUNE1, PSAT1, PSIP1, PSMB9, PTAR1, PTK2, PUM3, PWWP2A, QRSL1, QTRT2, RABEP1, RAD51AP1, RAG2, RANBP6, RASAL1, RASGRP1, RBBP8, RBFA, RBL1, RBM10, RBM4B, RBMX,
RC3H2, RCAN3, RCBTB1, RCC1, RCSD1, RECQL, RFC5, RFWD3, RGS12, RHOH, RIC1, RIPOR2, RNF138, RNF144B, RNF145, RNF168, ROCK1, RORA, RP9, RPAP3, RRAGA, RRM2, RTCA, RUBCNL, RUNDC1,
RYBP, S1PR1, SAP30, SCLT1, SCML4, SEMA4D, SEMA6D, SENP1, SEPTIN1, SEPTIN6, SEPTIN9, SESTD1, SETDB2, SETX, SF3B1, SH3BP5, SKIC3, SLAIN1, SLAMF1, SLC18B1, SLC25A2, SLC25A21, SLC25A39, SLC35D1, SLC38A1,
SLC43A2, SLC44A2, SLC4A7, SLC7A3, SLF1, SLF2, SMAP1, SMARCA2, SMARCB1, SMARCD1, SMC5, SMC6, SMIM29, SNAPC3, SNTB2, SNX2, SNX25, SNX5, SNX9, SOCS4, SOX4, SPECC1L, SPIB, SPRY1, SPSB1,
SRPK2, SRSF10, SSBP2, STAMBPL1, STARD5, STIL, STIM2, STK38, STK39, STRBP, STX7, SUDS3, SUV39H2, SYF2, SYNGAP1, SYVN1, TAOK2, TAPT1, TBC1D10C, TBC1D31, TCAF1, TCF12, TCF7L1, TCF7L2, TERF2IP,
TES, TGFBR2, TIAM1, TIGAR, TJP2, TLE1, TLR10, TMEM131L, TMEM209, TMEM38A, TMEM50B, TMF1, TNFRSF13C, TNFRSF14, TNPO3, TOP2B, TP53, TP53BP1, TPP2, TRAF4, TRAK2, TRARG1, TRIB2, TRIM13, TRIM22,
TRIM37, TRIM38, TRIM69, TRNAU1AP, TTC39C, TTF1, TTL, TTPAL, TULP3, TUNAR, UBA6, UBASH3B, UBE2C, UBE3C, UBR1, UHRF1, URB2, USF1, USP6NL, UTP20, UTRN, VAT1L, VAV3, VIM, VPS4A,
WASF1, WDCP, WDR47, WDR76, WEE1, WLS, WTAP, WWC3, XIAP, YARS1, YPEL1, YTHDC1, ZBTB14, ZBTB18, ZCCHC7, ZDBF2, ZEB1, ZFP14, ZFP36L1, ZFP82, ZHX2, ZIK1, ZMYND8, ZNF101, ZNF107,
ZNF184, ZNF227, ZNF273, ZNF324, ZNF33A, ZNF33B, ZNF367, ZNF395, ZNF423, ZNF43, ZNF443, ZNF45, ZNF480, ZNF486, ZNF493, ZNF510, ZNF551, ZNF608, ZNF638, ZNF680, ZNF682, ZNF708, ZNF724, ZNF737, ZNF765,
ZNF766, ZNF790, ZNF813, ZNF836, ZNF84, ZNF85, ZNF91, ZNF92, ZNFX1, ZNRD2

Down-regulated or lower (1363):
AAK1, ABCA4, ABCA6, ABCC6, ABCD1, ABHD11, ABHD17C, ACCS, ACD, ACE, ACER3, ACKR2, ACKR3, ACOT11, ACP3, ACP6, ACSL1, ACSM3, ACSS2, ACVR1B, ACVR2A, ADAM28, ADAM8, ADAM9, ADAMTS7,
ADAMTSL4, ADAMTSL5, ADAP1, ADAP2, ADCY1, ADCY6, ADCY9, ADGRA2, ADGRA3, ADGRE2, ADGRG5, ADGRG6, ADGRL1, ADGRL2, ADM, ADORA1, ADORA2B, ADPRH, ADRA2B, ADSS1, AFDN, AGK, AGPAT3, AGRN, AHNAK2,
AIF1, AIG1, AK4, AKAP9, AKR1E2, AKT3, ALDH3B1, ALDOC, ALOX5AP, ALS2, ALX1, AMIGO2, AMPD3, ANGPT1, ANGPT4, ANKDD1A, ANKH, ANKRD28, ANKRD30A, ANKRD55, ANKRD6, ANO10, ANTXR2, ANXA1, ANXA3,
ANXA8L1, AOAH, AP1S3, AP3B2, APLP2, APOBR, APOC1, APOOL, APP, AQP11, ARAP3, ARC, ARFGEF3, ARHGAP22, ARHGAP24, ARHGAP26, ARHGAP32, ARHGEF10L, ARHGEF40, ARID3A, ARK2C, ARMH1, ARRB1, ARRDC4, ASAP1,
ASB13, ASCL2, ASGR2, ASPH, ASPNAT, ATP10A, ATP13A3, ATP1B1, ATP2C1, ATP6V0A1, ATP8B4, ATRN, ATXN1, B3GNT5, B3GNT7, B4GALNT1, BACE2, BAIAP2, BAIAP2L1, BAMBI, BARX1, BCAR1, BCL11B, BCL2, BCL3,
BDKRB2, BEX2, BEX3, BEX4, BHLHE40, BIN2, BIRC3, BIVM, BLVRA, BMPR2, BMX, BRSK2, C11orf21, C11orf97, C19orf38, C1GALT1C1L, C1orf162, C1orf21, C1QB, C3, C3orf22, C3orf80, C5AR2, CA2, CA8,
CACNA1E, CACNA2D1, CACNA2D4, CADM1, CALN1, CAMK4, CAMKK1, CAMKV, CAMSAP3, CAPN2, CARD6, CARD9, CASS4, CAVIN2, CBFA2T3, CBLN1, CC2D2B, CCDC125, CCDC149, CCDC159, CCDC169, CCDC169-SOHLH2, CCDC3, CCDC9B, CCKBR,
CCL1, CCL22, CCL3L1, CCL5, CCN3, CCND1, CCND2, CCPG1, CCR1, CCSER1, CCT6B, CD109, CD151, CD163L1, CD209, CD226, CD244, CD276, CD300A, CD300C, CD300LB, CD300LF, CD33, CD36, CD46,
CD80, CD86, CD93, CDC42BPA, CDC42BPB, CDC42EP3, CDC42EP5, CDCP1, CDH20, CDK20, CDK6, CDON, CDRT4, CEACAM4, CEBPA, CEBPD, CEBPE, CELSR3, CENPV, CEP72, CERCAM, CFAP68, CHEK2, CHI3L1, CHRFAM7A,
CHST12, CHST13, CISH, CITED2, CLCN1, CLDN1, CLDN12, CLDN24, CLDN3, CLEC10A, CLEC12A, CLEC12B, CLEC4C, CLMN, CLN3, CLTCL1, CMIP, CNBD1, CNKSR2, CNKSR3, COL13A1, COL1A2, COL23A1, COL24A1, COL25A1,
COL27A1, COL4A1, COL5A1, COL6A3, COLQ, COMMD3, CORO2A, CPE, CPEB4, CPM, CPNE8, CPPED1, CR1, CRABP1, CRACD, CRADD, CRISPLD1, CROT, CRYZL2P-SEC16B, CSF1R, CSF2RA, CSF3R, CSGALNACT1, CSRP1, CST3,
CSTA, CTBP2, CTDSPL, CTIF, CTNND1, CTPS2, CTSH, CX3CR1, CXCL1, CXCL10, CXCL12, CXCL16, CXCL2, CXCL3, CXCR2, CXXC1, CYB561, CYBB, CYFIP1, CYP2S1, CYP2U1, CYP4F22, CYP4F8, CYP7B1, DAB2,
DACH1, DAPK1, DCBLD2, DCHS1, DDAH1, DDX60L, DEFA4, DEFB1, DENND1A, DENND2B, DENND3, DEPTOR, DES, DGAT2, DGKG, DHRS3, DHX32, DHX57, DIXDC1, DKK2, DKKL1, DLG5, DLGAP4, DLL1, DLX3,
DLX5, DLX6, DMD, DMRT3, DMXL2, DNAAF9, DNAH14, DNAJA4, DNAJC1, DNAJC15, DNAJC5B, DNM1, DNPEP, DOCK5, DPH6, DPYD, DPYSL3, DRAM1, DSEL, DSG2, DST, DSTYK, DTNA, DTX2, DUSP10,
DUSP3, DUSP4, DYNLT5, DZIP1L, EBF4, EBI3, ECHDC2, ECM1, ECM2, EDIL3, EFEMP1, EGR1, EHD2, EHHADH, EIF2AK4, ELAVL4, ELOVL3, ELOVL4, ELOVL7, EMILIN2, EN2, ENO4, ENPP4, ENTPD6, ENTPD7,
EPB41L5, EPHA1, EPHB3, EPHB4, EPN2, EPS8, EPX, ERFE, ERN1, ESYT3, ETNPPL, EVI5, EXD2, EXOC3, EXOC6B, EXPH5, EXTL3, F13A1, F3, FA2H, FABP6, FAH, FAM133B, FAM135B, FAM13A,
FAM151A, FAM184A, FAM20C, FAM241A, FAM90A11, FAR2, FAT1, FBLN1, FBN2, FBP1, FBXL13, FBXL20, FBXO9, FCAR, FCGR2A, FCGR2B, FCGR2C, FCGR3B, FCHO2, FCN1, FER, FERMT1, FGF17, FGFR2, FGL2,
FHDC1, FHIP1A, FHIP2B, FHIT, FHL2, FKBP14, FMNL2, FNDC10, FNDC3B, FNIP2, FOS, FOSB, FOSL2, FOXA1, FOXC1, FOXO3, FOXO6, FOXP2, FPR1, FRMD6, FRRS1, FRY, FSCN1, FTCDNL1, FUCA2,
FUS, FUT4, FXYD6-FXYD2, FYB1, FZD1, FZD6, FZD9, G0S2, GADD45A, GALNT11, GALP, GAREM2, GARNL3, GASK1B, GATA1, GATA6, GATAD1, GATM, GBP2, GBP5, GCA, GCFC2, GCSAML, GDA, GDPD5,
GFI1, GFRA2, GGT7, GHRL, GHSR, GK5, GLCE, GLIS3, GNG11, GNG4, GOLGA8K, GOLGA8M, GOLGA8N, GOLGA8R, GOLM1, GPAT2, GPAT3, GPC3, GPC4, GPR141, GPR158, GPR162, GPR183, GPR20, GPR35,
GPR52, GPR82, GPR85, GPRC5C, GPRIN3, GPSM1, GPX2, GRAMD1B, GRB10, GRIA3, GRID2, GRIK5, GRK1, GSAP, GSE1, GSTM2, GSTM4, GTF2IRD1, GTF3C3, GUCY1A2, GZMM, HAL, HAVCR2, HBB, HDAC4,
HDX, HECTD2, HEYL, HGSNAT, HHLA2, HIP1, HIPK2, HIVEP1, HIVEP3, HLF, HMCN1, HMGA2, HMSD, HNF4G, HNMT, HNRNPD, HNRNPLL, HOMER1, HOMER2, HOXA11, HOXA13, HOXB13, HOXC4, HOXD13, HPGD,
HRH2, HS6ST2, HSD11B1, HSD3B7, HSPA4L, HSPA6, HSPG2, HTR2B, HTRA1, HYDIN, IDS, IGF1R, IGF2BP1, IGF2BP2, IGF2BP3, IGFBP3, IGFL4, IGFN1, IGSF10, IGSF6, IL10RA, IL12A, IL13RA1, IL17RA, IL18R1,
IL1RAP, IL1RN, IL31RA, IL32, IL33R, IL6R, IL6ST, INHBA, INHBB, INPP4B, IPCEF1, IRAK2, IRAK3, IRGC, IRS2, IRX3, ITGA1, ITGA2, ITGA6, ITGA7, ITGAM, ITGAV, ITGAX, ITGB5, ITLN1,
ITM2C, ITPRID2, ITPRIPL2, ITSN1, JAG1, JAG2, JARID2, JDP2, JMY, JPH1, JPH2, JUN, KALRN, KATNAL2, KBTBD11, KCNAB1, KCNAB2, KCNC3, KCNC4, KCNE3, KCNK5, KCNK6, KCNMA1, KCNN4, KCTD3,
KCTD4, KDM5B, KDM6B, KIAA1217, KIAA1549, KIAA1671, KIF13A, KIF26B, KIR3DL2, KIRREL1, KIT, KITLG, KIZ, KL, KLB, KLF11, KLF3, KLF4, KLF5, KLF6, KLHDC7B, KREMEN1, KRT17, KRT23, KRT31,
KRT73, KRT79, KYNU, L1CAM, LACTB, LCP2, LDLRAD3, LGALS3, LGI2, LHX6, LILRA1, LIN28B, LIN7A, LINC02798, LIPG, LLGL1, LMBR1, LMLN, LMNA, LOC102724023, LOC102724428, LONRF1, LONRF3, LOXL4, LPAR1,
LPAR6, LPCAT2, LPL, LRATD2, LRG1, LRMDA, LRP12, LRP3, LRPAP1, LRRC25, LRRC8B, LRRK2, LTBR, LY6G5C, LYNX1, LYRM9, LYST, LYZ, MACROH2A2, MAF, MAGI2, MAGI3, MANSC1, MAP10, MAP3K13,
MAP4K3, MAP7, MARCHF1, MARCHF6, MARCO, MAST4, MATK, MATN2, MBIP, MBOAT2, MCOLN3, MCTP1, MCTP2, MED12L, MEF2D, MEFV, MEIKIN, MEIOC, MEIS2, MERTK, MEST, METTL24, MFSD1, MGAM2, MGLL,
MGST1, MICAL2, MICU3, MINPP1, MITF, MLF1, MLLT3, MLXIPL, MMP12, MMP15, MNDA, MOCS1, MOK, MOSPD3, MPV17L, MPZ, MPZL2, MRC2, MRGPRE, MS4A14, MS4A3, MS4A4A, MS4A4E, MS4A6A, MS4A7,
MSX2, MT1E, MT1F, MT1G, MT1M, MTARC1, MTMR7, MTMR9, MTRR, MTSS1, MTSS2, MTX3, MUC19, MUC5AC, MVP, MXD1, MYADM, MYCBP2, MYCL, MYH14, MYH6, MYLIP, MYOCD, MYRF, N4BP2L2,
NAB1, NABP1, NAIP, NAXD, NBEA, NBPF14, NBPF6, NCALD, NCAM1, NCBP2L, NCF2, NCOA1, NCOR2, NCR2, NCR3LG1, NDFIP1, NDFIP2, NDNF, NDRG1, NDRG2, NEB, NEK3, NFAM1, NFAT5, NFIA,
NFKBID, NFKBIZ, NHSL2, NIBAN1, NIBAN2, NINL, NIPSNAP3B, NKAIN2, NLGN2, NLRC4, NLRP12, NME8, NOTCH2, NOTCH2NLB, NOTCH2NLC, NOTUM, NOX5, NPAS3, NPBWR1, NPDC1, NPIPB15, NPM2, NR2F2, NR6A1, NRBP2,
NRG4, NRIP3, NRP1, NRROS, NSMAF, NT5DC3, NTRK1, NUDT12, NUDT19, NXF3, OAF, OBSCN, OCRL, ODF2L, OLIG1, OLR1, ONECUT2, OPLAH, OR4F17, OR4K17, OR52K1, OR52K2, OSBP2, OSBPL1A, OSBPL5,
OTOF, OTUB2, OTULINL, P2RX7, P2RY1, P2RY2, P2RY6, P3H2, PADI4, PALLD, PAPLN, PARD3, PARP8, PARVB, PARVG, PBX3, PCCA, PCDHA6, PCDHB16, PCLO, PCNX1, PCNX2, PCSK6, PDGFA, PDGFC,
PDGFD, PDLIM5, PDLIM7, PDPK1, PDXK, PEAK1, PEAR1, PECAM1, PERP, PEX5L, PFKFB2, PFKFB4, PGA5, PGAP1, PGGT1B, PGPEP1, PHACTR3, PHKA2, PHLDA1, PHLDA2, PIEZO2, PIGZ, PIK3CB, PIK3R5, PIK3R6,
PIPOX, PIR, PIWIL4, PKP2, PKP4, PLA2G4A, PLAAT1, PLAC8, PLAG1, PLAGL1, PLAUR, PLB1, PLBD1, PLBD2, PLCB1, PLCB2, PLD3, PLEK, PLEKHA1, PLEKHA8, PLEKHG4, PLEKHH1, PLEKHM3, PLXDC2, PLXNA1,
PLXND1, PNMA3, POM121, POM121C, POMGNT2, POMZP3, PON2, POU2F2, POU5F2, PPARG, PPARGC1B, PPDPFL, PPFIBP2, PPM1H, PPM1L, PPP1R3B, PPP2R3A, PRAM1, PRDM1, PRDM11, PRDM8, PRELID2, PRKAR2B, PRKCA, PRKCD,
PRKCSH, PRKCZ, PRLR, PROK2, PRR5, PRRG4, PRRT4, PRSS21, PRUNE2, PSEN2, PSMA8, PSTPIP1, PSTPIP2, PTAFR, PTGER2, PTGER4, PTGES3L, PTGS2, PTMS, PTP4A3, PTPMT1, PTPN12, PTPN13, PTPRB, PTPRF,
PTPRK, PTPRM, PTPRS, PVR, PXDN, PXMP2, PXYLP1, PYGL, QSOX1, QTGAL, RAB11FIP1, RAB20, RAB27A, RAB27B, RAB3D, RAB3IL1, RAB44, RAB6B, RALGAPA1, RALGAPA2, RANBP17, RASAL2, RASD2, RASGRF1, RASGRP3,
RASGRP4, RASSF4, RAVER2, RBFOX2, RBKS, RBM47, RBM48, RBP4, RBPJ, RDH10, RECK, REL, RELL2, RESF1, RET, RFLNB, RFX2, RGCC, RGPD6, RGPD8, RGS1, RGS16, RGS18, RHEX, RHOBTB2,
RHOC, RIBC2, RICTOR, RIN1, RIN2, RIN3, RNASE1, RNASE3, RNASET2, RND3, RNF130, RNF180, RNF217, RNLS, ROBO1, RORB, RP1L1, RPH3AL, RPS6KA5, RRAGD, RREB1, RTL8B, RTL8C, RTN1, RUFY4,
RUNX1, RUSC2, RYK, RYR2, S100A12, S100A6, SACK1H, SAMD4B, SAMSN1, SASH1, SATB2, SCAF4, SCART1, SCD, SCD5, SCML2, SCRN1, SCUBE1, SDC3, SDCBP, SDK1, SELPLG, SEMA3A, SEMA3G, SEMA4C,
SEPTIN3, SEPTIN5, SERPINB10, SERPINB2, SERPINB8, SERPINE2, SERTM2, SFMBT2, SFXN3, SGCZ, SGK1, SH2D1A, SH2D2A, SH2D4A, SH3BGRL2, SH3BP2, SH3KBP1, SHANK3, SHB, SIGLEC14, SIGLEC6, SIL1, SIPA1L2, SIRPA, SIRPB1,
SIRPG, SKAP1, SKI, SLA2, SLAMF8, SLC16A3, SLC16A5, SLC1A3, SLC20A2, SLC22A15, SLC22A17, SLC22A4, SLC22A5, SLC24A3, SLC25A13, SLC25A27, SLC25A36, SLC25A37, SLC29A2, SLC2A10, SLC2A5, SLC2A9, SLC35F1, SLC36A4, SLC37A2,
SLC38A1, SLC39A11, SLC45A3, SLC45A4, SLC66A1, SLC6A8, SLC75A1, SLC7A11, SLC8A1, SLC8B1, SLC9A9, SLCO3A1, SLCO4C1, SLFN13, SLITRK4, SLITRK5, SMAD1, SMG7, SMIM10L2B, SMIM44, SMPDL3A, SMYD3, SNX20, SNX27, SOCS2,
SOD2, SORD, SOS1, SOX13, SP8, SPART, SPATA12, SPATA13, SPATA31F1, SPATS2L, SPDYE18, SPECC1, SPEF2, SPEG, SPIN3, SPINK2, SPNS1, SPOCK1, SPRED3, SPTB, SRD5A1, SRD5A3, SREBF1, SRGAP2, SRGN,
SRPX, SSH1, SSH3, ST14, ST3GAL3, ST3GAL4, ST3GAL5, ST8SIA6, STAC, STARD8, STC2, STEAP1, STEAP3, STEAP4, STING1, STX1A, STXBP5, STXBP5L, STXBP6, SUB1, SULF2, SULT1A1, SV2B, SYCP2, SYDE2,
SYT17, SYT2, SYTL1, TACC2, TAF4B, TANC2, TAS2R60, TBC1D16, TBC1D2B, TBC1D30, TBC1D8, TBC1D9, TBX3, TBXAS1, TCEAL6, TCEAL9, TDRD7, TDRD9, TEAD1, TEKT4, TENM3, TENT5A, TESMIN, TET2, TEX9,
TFDP2, TFEC, TFPI, TGM3, TGM5, THAP10, THBS1, THEM4, TIFAB, TIMP2, TIMP3, TINAGL1, TIRAP, TLR2, TMEM144, TMEM150A, TMEM158, TMEM164, TMEM170B, TMEM41A, TMEM45A, TMEM51, TMEM65, TMEM71, TMEM8B,
TMEM94, TMT1B, TMTC2, TNFAIP2, TNFRSF10A, TNFRSF10B, TNFRSF10D, TNFRSF1B, TNFSF13B, TNFSF14, TNFSF15, TNN, TNRC18, TNS1, TNS3, TOP1MT, TP53I11, TP63, TPSAB1, TRAF3, TREM1, TREML2, TREML4, TRERF1, TRIB1,
TRIM71, TRIQK, TRPM4, TRPS1, TSHZ3, TSKS, TSLP, TSNARE1, TSPAN15, TSPAN2, TSPAN32, TTC12, TTC7B, TVP23C-CDRT4, TWIST2, TXNRD3, TYW1B, UACA, UBE2W, UBXN8, UGT2B11, UGT2B28, UGT8, ULK2, UNC13D,
UNC5C, UPP1, USH2A, VASH1, VCL, VDR, VEGFA, VMP1, VPS37A, VPS37C, VSIR, VWA1, VWDE, WASF3, WDFY3, WDR11, WDR17, WDR59, WNT5A, WNT6, WSCD2, WT1, WWC2, WWP1, XK,
XYLB, ZBED3, ZBTB16, ZBTB38, ZBTB47, ZC3H11D, ZC3HAV1L, ZDHHC1, ZDHHC3, ZEB2, ZFP57, ZFYVE28, ZHX3, ZMIZ1, ZNF175, ZNF239, ZNF274, ZNF311, ZNF334, ZNF367, ZNF385A, ZNF385C, ZNF445, ZNF507, ZNF512B,
ZNF516, ZNF521, ZNF532, ZNF536, ZNF544, ZNF558, ZNF618, ZNF704, ZNF783, ZNF804A, ZNRF1, ZP3, ZYX
